# CPC013 HA1E 6H-np-009265-10.0

Organism: Homo sapiens
Source: Enrichr library LINCS L1000 Chem Pert
Set type: genes differentially expressed after treatment with a drug or compound
Resource: https://clue.io/

Up-regulated or higher (128):
- ACKR4 (atypical chemokine receptor 4)
- ACOT11 (acyl-CoA thioesterase 11)
- ACOX3 (acyl-CoA oxidase 3, pristanoyl)
- ACTB (actin beta)
- AHCYL2 (adenosylhomocysteinase like 2)
- ALDH7A1 (aldehyde dehydrogenase 7 family member A1)
- ALMS1 (ALMS1 centrosome and basal body associated protein)
- ANGPTL2 (angiopoietin like 2)
- ANXA2P1 (annexin A2 pseudogene 1)
- ANXA2P2 (annexin A2 pseudogene 2)
- AP3S2 (adaptor related protein complex 3 subunit sigma 2)
- APOBEC3A (apolipoprotein B mRNA editing enzyme catalytic subunit 3A)
- ARHGEF18 (Rho/Rac guanine nucleotide exchange factor 18)
- ARID1A (AT-rich interaction domain 1A)
- ARID4B (AT-rich interaction domain 4B)
- ATIC (5-aminoimidazole-4-carboxamide ribonucleotide formyltransferase/IMP cyclohydrolase)
- ATP6V0A1 (ATPase H+ transporting V0 subunit a1)
- ATP6V0A2 (ATPase H+ transporting V0 subunit a2)
- ATXN10 (ataxin 10)
- AURKAIP1 (aurora kinase A interacting protein 1)
- BAP1 (BRCA1 associated deubiquitinase 1)
- BAX (BCL2 associated X, apoptosis regulator)
- BLTP1 (bridge-like lipid transfer protein family member 1)
- C10orf95 (chromosome 10 open reading frame 95)
- C14orf93 (chromosome 14 open reading frame 93)
- C2CD2L (C2CD2 like)
- C6orf120 (chromosome 6 open reading frame 120)
- CALCRL (calcitonin receptor like receptor)
- CAMK2B (calcium/calmodulin dependent protein kinase II beta)
- CARD10 (caspase recruitment domain family member 10)
- CAST (calpastatin)
- CBLL1 (Cbl proto-oncogene like 1)
- CCDC144A (coiled-coil domain containing 144A)
- CCL18 (C-C motif chemokine ligand 18)
- CCNA2 (cyclin A2)
- CD300A (CD300a molecule)
- CD8B (CD8 subunit beta)
- CDO1 (cysteine dioxygenase type 1)
- CFH (complement factor H)
- CHN2 (chimerin 2)
- CHRDL1 (chordin like 1)
- CLCN7 (Cl-/H+ antiporter 7)
- CMPK1 (cytidine/uridine monophosphate kinase 1)
- COL2A1 (collagen type II alpha 1 chain)
- COMT (catechol-O-methyltransferase)
- COPS7B (COP9 signalosome subunit 7B)
- CPNE3 (copine 3)
- CPOX (coproporphyrinogen oxidase)
- CRISP1 (cysteine rich secretory protein 1)
- CTSS (cathepsin S)
- CYP1A2 (cytochrome P450 family 1 subfamily A member 2)
- CYP1B1 (cytochrome P450 family 1 subfamily B member 1)
- CYP2R1 (cytochrome P450 family 2 subfamily R member 1)
- DHRS12 (dehydrogenase/reductase 12)
- DICER1 (dicer 1, ribonuclease III)
- DKK3 (dickkopf Wnt signaling pathway inhibitor 3)
- DNAH3 (dynein axonemal heavy chain 3)
- DNMT3A (DNA methyltransferase 3 alpha)
- DPT (dermatopontin)
- DRD1 (dopamine receptor D1)
- DSG2 (desmoglein 2)
- EBP (EBP cholestenol delta-isomerase)
- ELK1 (ETS transcription factor ELK1)
- ENPP1 (ectonucleotide pyrophosphatase/phosphodiesterase 1)
- ERG28 (ergosterol biosynthesis 28 homolog)
- FBL (fibrillarin rRNA 2'-O-methyltransferase)
- FBXO5 (F-box protein 5)
- FOSL2 (FOS like 2, AP-1 transcription factor subunit)
- FRMPD1 (FERM and PDZ domain containing 1)
- FRZB (frizzled related protein)
- FUS (FUS DNA/RNA binding protein)
- GABBR1 (gamma-aminobutyric acid type B receptor subunit 1)
- GALNT3 (polypeptide N-acetylgalactosaminyltransferase 3)
- GATA2 (GATA binding protein 2)
- GATM (glycine amidinotransferase)
- GFPT1 (glutamine--fructose-6-phosphate transaminase 1)
- GINS2 (GINS complex subunit 2)
- GNA15 (G protein subunit alpha 15)
- GNAI2 (G protein subunit alpha i2)
- GPX1 (glutathione peroxidase 1)
- HYOU1 (hypoxia up-regulated 1)
- IGF1R (insulin like growth factor 1 receptor)
- IL16 (interleukin 16)
- ISOC1 (isochorismatase domain containing 1)
- ITGA8 (integrin subunit alpha 8)
- ITGB4 (integrin subunit beta 4)
- ITGB5 (integrin subunit beta 5)
- KANSL1L (KAT8 regulatory NSL complex subunit 1 like)
- KAZN (kazrin, periplakin interacting protein)
- KCND2 (potassium voltage-gated channel subfamily D member 2)
- KCNQ2 (potassium voltage-gated channel subfamily Q member 2)
- LEPR (leptin receptor)
- LHCGR (luteinizing hormone/choriogonadotropin receptor)
- MAP2K2 (mitogen-activated protein kinase kinase 2)
- MEIS3P1 (Meis homeobox 3 pseudogene 1)
- MLLT11 (MLLT11 transcription factor 7 cofactor)
- MTMR1 (myotubularin related protein 1)
- NBR1 (NBR1 autophagy cargo receptor)
- NCR3 (natural cytotoxicity triggering receptor 3)
- OTUB1 (OTU deubiquitinase, ubiquitin aldehyde binding 1)
- PAIP1 (poly(A) binding protein interacting protein 1)
- PATJ (PATJ crumbs cell polarity complex component)
- PCM1 (pericentriolar material 1)
- PGM1 (phosphoglucomutase 1)
- PLS1 (plastin 1)
- PRAF2 (PRA1 domain family member 2)
- PSMB10 (proteasome 20S subunit beta 10)
- PTPN21 (protein tyrosine phosphatase non-receptor type 21)
- PYCR1 (pyrroline-5-carboxylate reductase 1)
- RETREG2 (reticulophagy regulator family member 2)
- SPAG7 (sperm associated antigen 7)
- ST6GAL1 (ST6 beta-galactoside alpha-2,6-sialyltransferase 1)
- STK10 (serine/threonine kinase 10)
- TEDC2 (tubulin epsilon and delta complex 2)
- TGFB2 (transforming growth factor beta 2)
- TGM1 (transglutaminase 1)
- TGOLN2 (trans-golgi network protein 2)
- TJP1 (tight junction protein 1)
- TMEM230 (transmembrane protein 230)
- TMEM97 (transmembrane protein 97)
- VCAM1 (vascular cell adhesion molecule 1)
- VWA7 (von Willebrand factor A domain containing 7)
- WASHC3 (WASH complex subunit 3)
- XK (X-linked Kx blood group antigen, Kell and VPS13A binding protein)
- ZNF821 (zinc finger protein 821)
- ZNF83 (zinc finger protein 83)
- ZNF862 (zinc finger protein 862)
- ZNF91 (zinc finger protein 91)

Down-regulated or lower (58):
CDH4 OR2W1 EIF3M CREB3L1 PRR5 KCNK7 AP1M2 CD320 GABRR2 RRN3 FHL2 CISD1 DMAC2L AHNAK TNFRSF25 SNAPC3 CCNE2 ABCD3 CD84 B3GALT1 AP3D1 PKLR LDB3 GDI2 ASB6
SMYD3 ARL4C JMJD6 PTPN1 ACTR5 HSPA9 GM2A IFNA14 GNPDA1 USP14 HBB CLDN7 HAX1 CTRB2 NUSAP1 LYRM1 SNHG20 ABHD2 PRX CLEC7A PPP1R17 HSPA13 CRYZ DHX29 SOX11
MYO1F CEP104 NTRK2 MOK LYPD3 CAPZB PTPRF PCM1
